# AUDA

Organism: Homo sapiens
Source: Harmonizome dataset DeepCoverMOA Drug Mechanisms of Action
Set type: drug perturbation
Association: gene-small molecule associations by differential expression of gene following small molecule perturbation
Measurement: protein expression by mass spectrometry

High expression (100):
ALPK3, CKM, ZNF445, EPB41L1, PKLR, LONP2, KSR2, LMX1B, CTNND2, NFU1, TNXB, SPC24, TASP1, ZNF185, RIN3, SLC6A17, SAXO6, SPIN4, RAB28, SP100, ZBTB12, WWC2, FAM135B, FARP2, CASZ1,
ZFP62, HMGCR, ZMYND19, NFKBIA, ATMIN, RMI2, CRYBG2, H2BC26, NME6, DEAF1, MARCHF7, SEZ6L2, H3C1, RPGR, H1-4, SAYSD1, GPBP1L1, FBXL16, LRRC45, TAF9B, AZGP1, RPL36A, SEMA4D, PLPP6, PLEKHA7,
RPL26, LGALSL, ADCY9, FHIP1A, SNX33, TYSND1, FANCM, MAP4K4, CDPF1, MACIR, KCTD12, RNF17, SAMTOR, MTSS2, CYBRD1, TMEM179B, FAM193A, TET2, ACP6, OGG1, INVS, OSCP1, BAHD1, ACOX1, AKAP12,
ZNF580, CLTA, ZFP30, ZDHHC12, MCRIP2, H1-6, CCDC77, CRIM1, MMADHC, PRICKLE3, NOP10, TPGS2, SLC43A3, CELSR2, NAV2, PTMA, H1-5, GPRC5C, ZFAND2A, KDM4C, ZNF865, C2CD3, TMEM161B, H2AC21, AP5B1

Low expression (98):
CREBZF, C5, TAF1D, NR4A2, MPV17, ZNF395, DEDD2, PCLO, ZFP36, WIPI1, CDC26, ATP5PF, GOLGA4, PSMC1, KCTD18, SLC26A11, USP27X, GGT7, HSP90AA4P, BCL6, CCDC57, RAP1B, CTSL, PIP, CYP1A1,
GPANK1, SDHAF4, FTL, COL6A3, MDM2, CDKN1A, TP53, ZNF8, JPT2, XRCC5, ZYX, TBX3, BAG3, BLOC1S3, AKR1C3, TANK, MAP2, MAGEF1, NFKBIL1, ZSCAN5A, ZNF503, MED30, MISP3, LYSMD1, SARAF,
FBXW2, NRBP2, C1orf52, MKX, CRYM, ESYT2, CPPED1, NDUFA11, VTN, SNRPC, TRAF3IP2, QTRT1, DEPTOR, WTAP, FBXW5, GORAB, BLOC1S1, RAMAC, SNCA, CD82, CELSR3, STMN2, ATXN2, MOCS2, SPTB,
IGFBP3, CD46, CDKN1B, CEP104, RBX1, OSTF1, MFSD6, CEMIP, MYH15, CPE, ACSM3, ZNF410, STYX, PCDH1, FABP6, KLC1, VEZT, PDRG1, XRCC2, SESN1, ACVR1B, GDF15, ACSL6

Link: https://pubchem.ncbi.nlm.nih.gov/compound/10069117
